# DNPEP

Organism: Homo sapiens
Source: Harmonizome dataset CM4AI KOLF21J CRISPRi Gene Perturbation Atlas
Set type: gene perturbation
Association: gene-gene perturbation associations by differential expression of gene A following perturbation of gene B
Measurement: gene expression by RNA-seq

aspartyl aminopeptidase. The protein encoded by this gene is an aminopeptidase which prefers acidic amino acids, and specifically favors aspartic acid over glutamic acid. It is thought to be a cytosolic protein involved in general metabolism of intracellular proteins. [provided by RefSeq, Jul 2008] (NCBI Entrez Gene Database, 23549)

Increased expression (236):
ITGAL, VWF, A3GALT2, ABCB1, ELFN2, OR2T8, SH3TC2, THBD, SGPP2, SPOCK2, CDH10, AGTR1, EGR2, TLR8, ZNF831, SLC22A9, HCRT, CORO6, ETV2, GJB6, PCDHAC1, OLIG3, C6orf58, NFAM1, FOXR1,
BLK, TMEM151A, AKR1C2, BTC, CD1D, SDR9C7, FGD2, UCP1, UCN3, TUBB1, GABRA6, ADAT3, BHMT2, IL2RG, ACOT12, ACY3, GALR2, SPACA5, HES2, CRH, SMIM5, TNFSF10, ALPK2, KCNRG, TRIM77,
SLC9C2, HAS1, PTGER4, KCND3, FAM161B, KLRC2, LRRC71, PNPLA1, PRG4, PRDM7, CLOCK, SPATA22, ASB4, TBC1D3L, HBG1, PHF24, TMEM271, CATSPERZ, H1-7, DNAAF6, MUCL3, C1orf202, OR56B2, CCR8, APOBEC4,
PDE1B, COL19A1, SLC22A10, GMEB1, KASH5, PVRIG, RS1, NKX2-5, KLHL31, MAP1LC3C, NXPE2, VSX2, OR8D4, CD79A, IDO2, OR2AT4, CXCL16, NHLRC4, COXFA4L3, CFP, PKDREJ, TPSB2, MAMDC4, CST1, FNDC9,
FBXO39, NGB, GBA3, ERMN, ZCCHC12, KRT15, FOSB, NTSR2, TBC1D26, ANKRD31, LPAR5, CLEC4D, CBX8, TEKT2, WNT10B, SERPINB2, RIN1, ABLIM3, KRTAP10-2, MYLK2, CTSS, NR5A1, TSPAN16, DLX3, SLC17A8,
DMRTA2, LENEP, FSHR, CDRT15L2, HRCT1, ACKR2, CARNS1, CLCNKB, WFDC11, RTN4RL1, AGBL4, PXT1, TPH1, NR2F1, OR4M2, OR4E2, IL37, DNAH1, ASAH2, CHAD, FXYD2, TPRX1, C1orf116, GAD1, SNAPC5,
PCBD2, NME9, CYP3A43, SF3B2, GLMN, SCG3, DHDH, ABHD16A, ZYX, OTUD5, CXCL3, KCNK6, SH3BP1, ZEB1, IGSF5, ZC3H14, BMP7, RNF139, ADGRL3, SEMA4D, C8orf34, EDEM2, EPHA4, PNPLA3, INTS10,
IQCN, GNG8, MANSC4, GLIPR1, DNAAF5, ABCA2, RFC5, DIRAS2, GGTA1, HRG, CNR2, VN1R1, WNT3A, AFG1L, TPBG, SPAAR, FAM3D, CPNE1, VPS39, PLCE1, DDX21, DDX42, CNIH2, CAMKK2, HYAL3,
RGP1, PPP1R10, PACSIN1, KTI12, ANKMY1, ODAD3, CHMP4C, RPLP1, IKZF2, PTPRJ, SHANK2, PDLIM4, TMEM135, HERC3, P3H2, OGDHL, PLD3, CAP2, DNAJC12, RPL36, SYCP2L, LIN28B, KPNA5, THRB, SLC61A1,
CDA, E2F3, RPS6KA1, LIMD2, SYCP3, CEPT1, SPC24, SRGAP1, ATG2A, USP47, MRPL22

Decreased expression (133):
SPMIP6, DGCR6, ANO3, TNFSF9, ZNF669, MAMSTR, TRMT1L, DNAH2, INO80B, TMEM81, CCDC33, CARD9, CLCNKA, MNX1, SPX, FOXJ1, CFAP52, HAL, LGALS7B, ARHGDIG, KLHL35, NDRG1, LIX1, SLC9A2, CNTNAP4,
PTGER1, TDRD6, PHOSPHO1, GSDMA, PGBDF, HEY1, GARIN2, ANKRD61, MYZAP, SIGLEC15, PLA2G2C, PDE6B, MINAR1, XKR7, EXOC3L2, ACACB, SYBU, NUP214, OAF, FAM194C, ANAPC15, POLR2K, CDHR1, DUS3L, RNF130,
SPATA12, RFXAP, IBA57, PPP1R3F, EPM2AIP1, LECT2, EMC2, XDH, PI4K2B, TDRD7, NUDT4, TTYH3, VPS33A, NGEF, CHTF8, NOX3, GARIN1B, ADPRH, GPHA2, CD47, ZNF276, DECR2, PTPN21, JUP, SLC9B2,
PANX1, APEH, PTPRB, RHPN1, RANGRF, LOC728743, TSPYL5, CERS2, MARCHF2, GLIS1, RIPK4, PPME1, TIFA, KCND1, ARRDC3, GLB1L, LSM1, ARHGAP6, KIAA0930, CCND3, KCNAB3, MMD2, GABRR3, UBE2QL1, HCN4,
SP140L, CYP46A1, COA3, ACVR1B, PLCB3, TRAPPC8, CDC42SE2, HS3ST4, ITGA9, BABAM2, TANGO6, ABCC8, POLR2L, RAP1A, MKNK2, CCDC47, DTL, ZNF841, TMBIM6, SMPD4, IVD, SH3GL3, BDNF, FBXW9, ELOVL1,
BTBD2, CCT6B, ZNF12, B9D2, SAXO1, TUSC1, CENPA, CBS
